Asxl1 Cebpa Cooperation Revealed GSE133314 1
Mus musculus, Enrichr library RNAseq Automatic GEO Signatures Mouse

Study: GSE133314
Set type: genes differentially expressed between conditions of a GEO RNA-seq study

Up-regulated or higher (250):
Gm8210, Cpne5, Tti1, Fam110a, Plcb2, Mical2, Gm6750, Ncaph, Kif22, Dsn1, Dnajb2, Tjp3, Plk1, Gm14292, Zgrf1, Slc25a20, Srebf2, Depdc1a, Bub1, Gm5398, Gadl1, Bpi, Lmbrd2, Sqle, Gzf1,
Tacc3, Kif16b, Gtse1, Rprd1b, Ube2c, Ier3, Gpx3, Smc5, Rpl34-ps1, Xrcc5, Plin3, Zfp395, Cpt1a, H1f5, Cep152, Gm13384, Ccdc18, BC022960, Ckap2l, Kif23, Hspa4l, Kif18b, Smc4, Gm15022, Arhgap19,
Rbl1, Larp7-ps, Ubr1, Pde8a, Col5a3, Tmed2b, Hmgn2-ps, Nusap1, Mroh1, Traip, Smtn, Gabpb1, Postn, Mis18bp1, Gm11868, P2rx1, Crb1, Ahctf1, Qser1, H3c14, Mag, Tnfsf13, C1rl, RP23-234F23.1, Rnf180,
Mttp, Troap, Gbp7, Gm16433, Parpbp, Ticrr, Abca3, Ncapg, Samd10, Ccdc122, Arhgap11a, H1f4, Cenpe, Asxl1, Shcbp1, Foxm1, Zfp518a, Gal3st2b, Alpk1, Rnps1-ps, Tmem62, Tmx4, Glo1-ps, Gm10709, Wdr76,
Ogn, Dbf4, AC139131.1, Rictor, Kifc1, Cenpf, Il1r2, Stil, Kif20a, Tpx2, Aspm, Ect2, H2bc3, Pmvk, Bub1b, Habp2, Cntd1, Rnf144b, Sgo2a, Uevld, AI661453, Ptgs1, Rtel1, Atp8b4, Prr11,
Cenpl, Cand2, Slc25a37, Slc27a2, Rnf24, Zfp518b, Retreg1, Rassf2, Hmgb3, Camkk1, Rnd1, Aurkb, Psg29, Spag5, Lrba, Myoz1, Slc2a9, Med14, Kif20b, Bcl2l1, Gimap9, Nrap, Nrg1, Gm4202, Gm14421,
Rps2-ps10, Cep295, Gm18014, Pla2g3, Zfp599, Hmga1b, Tubgcp4, Prc1, Gm21985, Slc40a1, Cdc25c, Nsmce2, Inpp5j, Znf41-ps, Fam167a, Casz1, Kifc5b, Plaat3, Apmap, Rpl27rt, Mxi1, Racgap1, Id2, Fmr1, Fhl2,
Sord, Arhgap33, Kif11, Trim6, Chd7, Retn, Tnfrsf18, Cdc25b, AW554918, Ghrl, Atrn, H2bc12, Gm18522, Rexo5, Clic5, Tsga10ip, Gck, Hmmr, H2ac23, Dnmbp, Ptprt, Ska1, Atp6v0c-ps2, Adgrv1, Ralgapb,
Ptbp2, Ralgapa1, Kif4, Neil3, Cdan1, Gas2l3, Dmxl2, Gm13841, Iqgap3, Ttk, Cimip3, Gm14276, Espl1, Ccp110, Cxcl3, Otud7b, Cplane1, Foxr1, Fbxw15, Knl1, Gm13456, Eri2, Gm17052, Mier3, Gm18484,
Csf2rb2, Casp3, Tjp2, Sipa1l3, Slc23a2, Ocrl, Cit, Id1, Slc39a11, Pif1, Mfn2, Arfgef2, Gm20542, Sack1d, Gfod1, Chst11, Dnah8, Slc28a2, Kif14, Gata1, Ttc21a, BC052040, Melk, Washc5, Lbp

Down-regulated or lower (250):
2310022B05Rik, 2810047C21Rik1, AA415398, Abca1, Abcb1b, Abcg1, Abhd6, Ace, Acsbg1, Ahnak, Ahnak2, Ak4, Akt3, Alpk2, Angptl7, Apbb1, Arhgap12, Asb10, Ass1, Bbc3, BC002163, BC064078, Bcat1, Bcl2, Bfar,
Bin1, Bmal2, Bmyc, Calhm2, Caly, Camk2b, Ccdc154, Ccdc85b, Ccdc91, Ccnd1, Ccr6, Cd209a, Cd22, Cd34, Cd48, Cd74, Cebpg, Chchd6, Ciita, Ckb, Clcnka, Cldn12, Clec2f, Clec4b1, Crip1,
Ctsf, Cyp2ab1, D730001G18RIK, Dcun1d4, Ddr1, Dleu7, Dnah2, Dpep2, Dpep3, Dpy19l1, Dusp3, Dusp7, Egln1, Eif3f, Elavl4, Eml5, Emp1, Endog, Eno1b, Epop, F13a1, Fam131a, Fam78a, Fbxl19, Fcna,
Fcrl5, Fgd2, Flt3, Fxyd7, Gm10036, Gm10182, Gm11110, Gm12901, GM13225, Gm15195, Gm15427, Gm15459, Gm17538, Gm18551, Gm20482, GM20499, Gm21411, Gm26558, Gm42674, Gm42791, Gm5855, Gm6133, Gm6204, Gm6594, Gm7125,
Gm8355, Gm9522, Gm9625, Gpr171, Gpr18, Gpr183, Gtpbp6, H2-Aa, H2-Ab1, H2-DMb1, H2-Eb1, H2-Ob, H2aj, Hdac1-ps, Hpgd, Hs3st3b1, Igkv3-2, Il27ra, Il31ra, Ino80b, Iqcg, Irf8, Itga1, Itm2c, Jcad,
Kctd14, Kif5a, Klf16, Klhl21, Klk1b11, Klk1b27, Kmo, Kpna2-ps, L3mbtl3, Lbh, Lgi4, Lipt2, Lpar5, Lrrc49, Lrrc58, Ly6k, Ly86, Madd, Marchf9, Masp2, Matn2, Mcub, Mfge8, Mllt6, Mrpl52,
Mycbpap, Mylk3, Myof, Ncbp2as2, Ncmap, Ncs1, Cnp, Nr2f6, Nrp1, Nxpe3, Or5m3b, P4ha1, Pank1, Pard3, Pcdhgc3, Pdgfb, Pdia5, Pdzd4, Pea15a, Pid1, Pkdcc, Plekha1, Plod3, Plxnb2, Poglut3,
Pou2f2, Ppfia4, Prss3b, Qpct, Rarg, Rasa4, Rgmb, Rgs11, Rhoq, Rnaset2a, Rnf122, Rnf150, RP24-77E13.4, Rpl13, Rpl18a, Rpl24, Rpl29, Rpl34, Rpl7a-ps7, Rplp2, Rps12-ps19, Rps13-ps1, Rps28, Rps29, Rsl24d1,
Runx1, S100a4, Sack1h, Samd1, Saraf, Scarf2, Scpep1, Selenow, Siglech, Slc12a4, Slc15a4, Slc35e4, Lat2, Smagp, Smim40-ps, Soat2, Sox4, St6gal1, St8sia6, Sting1, Stxbp6, Sult1a1, Tamalin, Tifab, Tmem109,
Tmem158, Tmem160, Tmem17, Tmem229b, Tnip3, Tns4, Tor3a, Trf, Trim3, Trim36, Trim65, Trpm1, Txndc5, Ubfd1, Unc119b, Vegfc, Vwa1, Zcchc24, Zfp462, Zfp534, Zfp771, Zfp980, Zfp981, Zfp985, Zfr2
